Organism: Homo sapiens
Source: Enrichr library LINCS L1000 Chem Pert Consensus Sigs
Set type: genes differentially expressed after treatment with a drug or compound
Resource: https://maayanlab.cloud/sigcom-lincs/#/Download

Up-regulated or higher (243):
EIF2AK1, ADRB2, KLK3, NRGN, MAGEA3, IFI30, NINJ2, VAMP7, ABHD17A, ORM1, FCER1A, ACSL1, PSRC1, LY6E, PDPK1, DPYD, SLC46A3, TMEM259, BTN3A2, E2F8, POLR2L, CYBB, NBPF10, CCNC, WDR7,
KDM6A, NCAM1, S100A8, SLC37A4, ITGA4, AMD1, CASP10, MMP9, KLF13, CLEC10A, CUX1, CHI3L1, ANKRD27, TMEM70, CLEC4A, TYROBP, SLC26A2, DBF4, CXCL9, KANK2, PON3, MBP, TWIST1, MARCO, P4HB,
CPQ, DVL1, MAGEA12, CLEC7A, CST3, HOPX, QPCT, BCHE, MAGED1, CADPS2, NRN1, ATP6V1D, CCL18, MMP2, ALDH2, MAGEA4, FGG, FBXO9, TM9SF3, MECOM, GSPT1, GSE1, INSIG1, PLXNC1, HOMER2,
MCUR1, HP, POLR1D, IL2RB, ITGAM, SLC27A3, TRPV6, CUX2, ADAMDEC1, MAP7, NFATC3, HLA-DMB, ETS1, KLHL9, TGFB1, NR1H2, LBP, SLC1A1, LTF, TDO2, PILRB, PMP22, LUC7L3, MAP2K2, PDGFC,
CPVL, FAM111A, SMURF2, FLNA, CD46, SMAD1, LGALS1, CBFA2T3, MICAL2, CEACAM6, RXRA, DNAJA3, KLK2, SEMA3C, NR3C1, SERINC5, MPPED2, PAPOLA, IGSF6, CXCL10, ASCL1, LGALS2, MYCN, SHTN1, GPNMB,
SMAD7, PLN, ABHD2, KYNU, TPD52L1, ABCA8, FCER1G, RAMP1, ESRP2, EFR3A, SELL, GLRX2, EIF3B, ST18, DCN, MELK, MAOA, PXN, CCL8, DLC1, PACSIN3, P2RY13, STAT1, RPP38, DMXL2,
PIP4K2A, ZWINT, EIF4G1, CCR1, PMM2, NAA15, HLA-DQA1, FAAH, SOCS1, FGR, FIS1, PLEK, LEPR, TNS3, EXT1, FGL2, MNDA, SPP1, GZMB, PTBP1, LGR5, HLA-DPA1, ATP5MG, NUAK1, KIF5B,
CXCL13, SNCA, MAF, BCL11B, SH3BGRL, RNPEP, SKP2, CAMP, SEPHS2, MAN2A1, AGR2, GRAMD4, KCND3, HYOU1, CDK2AP1, SDF4, LAMA4, SMC1A, NUCB1, LEF1, GPR37, ICE1, CTSH, MAGEA6, EDRF1,
HOXA10, EMP3, CCL19, MS4A4A, IL13RA2, SC5D, ATP5ME, PHACTR2, DLGAP5, S100A12, CD84, RNF130, CXCL11, HLA-DQB1, TBC1D31, PRKCB, WASL, PLOD2, GNA11, AP2S1, CDC34, MRPS35, CCNB1, SRSF5, PAFAH1B1,
CSF2RB, MS4A6A, C1QB, LUM, NFE2, GALNT7, TGM2, TMSB15A, ENC1, ZNF146, NPL, SIDT2, TENT5A, CHST12, CTTN, ID2, TARP, NXN

Down-regulated or lower (250):
SERPINA3, NOLC1, PHGDH, EDN1, TPBG, RNASET2, TRAM1, MAFF, ANK2, UBE2B, OLFML2A, ISLR, EMP1, FAR2, MXI1, ZNF423, RPA2, PBX3, STK10, NT5E, TCEA1, GATM, GRAMD2B, SMOX, SIRT3,
CAMK2N1, SLC7A11, MCL1, IMPDH2, PMAIP1, SYT1, TNFAIP6, KRT17, SPRR3, KLK7, TBC1D8, FABP5, CYP4B1, PHLDA1, CBS, MXRA5, SERPINA5, INHBA, LYPLA1, STK24, CHL1, PLPP2, RRAS2, FCGBP, CXCL8,
TSPAN7, SWAP70, SEMA3B, CIAO3, LPL, NTRK2, FEZ1, S100A7, SLPI, PCNA, CX3CL1, TM4SF1, PRPF4, PPP1R16B, DUSP22, RCAN1, RPL39L, TFPI2, CCNA1, FABP7, GPX7, PSAT1, TNFRSF11B, SPATS2L, USP9Y,
ZBED2, KRT20, PCM1, KRT23, ITM2C, MMD, ASAP2, PELI1, EIF1AY, STC2, ILK, NEDD9, IGFBP4, LAMC2, PDGFD, RAB11FIP1, BMP4, RPS4Y1, BBOX1, ADAM28, CDH6, C1QBP, AKR1B1, SERPINI1, CTH,
S100P, ZNF395, CHAC1, SERPINB2, PADI2, THBS1, EFHD1, RAB21, FAM107A, PRNP, RIPK2, CHST15, GRB10, SERPINB6, GPX2, CNOT4, AQP3, LRRN3, EAPP, CHODL, CHMP1B, KRT5, MMP10, CD59, RCN1,
IL1A, CFDP1, NPAS2, LMCD1, PTPRK, DAXX, SERPINE1, DEFB1, KDM5D, RGCC, NDRG2, DUSP6, ELF3, PCK2, CLIC5, TRIM16, KLK10, PDE4B, CXCL14, RELB, HEY1, SIK1, GPRC5A, FSCN1, CDK14,
CAST, DOK5, CA12, F2RL1, AREG, VEGFA, ADIRF, AKR1C1, NLRP2, PIP, FKBP10, MDK, ASS1, ZYX, DNAJC7, MYO1B, CD200, TUBB2B, TRIM29, GBP2, ID3, SPOCK2, PI3, CEMIP, PTN,
TSPAN3, NUDT21, NBL1, HILPDA, IL6ST, ABLIM1, CCN2, IKBKE, DNAJB9, SLC1A4, AK4, ACTA2, RBP1, SAV1, SLC2A3, WEE1, ISG20, ANO1, EPS8L1, SNAP25, VAT1, ATF3, FAIM, BTG3, TBXA2R,
THBS2, NVL, AKAP12, VSNL1, NEBL, PLAT, PKM, DNAJC12, NETO2, MMP19, TOB1, ASNS, FBXL12, CRYAB, TMEM45A, YTHDF1, CDKN1B, TCN1, XPO7, TMEM50B, BHMT, CRABP2, CLU, IVL, LAMA3,
MAL, BAMBI, SLC16A4, PAMR1, ECM1, GABRP, HTRA1, B4GALT4, VWA5A, GLT8D2, RARRES1, KRT14, BCAT1, KCNJ16, COL11A1, COL9A3, KLF6, INHBB, NES, PLLP, DDX3Y, CALB1, HSD11B2, CEBPD, ATP6V1H

Gene list: NMDA
